Expression In Quadriceps Muscle Of HSALR 20B Myotonic Dystrophy Mice (MOE430A Array) GSE14691
Homo sapiens, Enrichr library HDSigDB Human 2021

Study: GSE14691
Set type: gene signatures collected for Huntington's disease research
Resource: https://www.hdinhd.org/

Genes (1218):
SPSB1, NT5C, LAMB1, IL6ST, IFFO1, LMCD1, H4C3, TEAD4, TPM1, SACS, PHLDA3, AMY1B, HSPB3, REEP1, TXNL1, SCUBE2, KIF11, ELAVL1, PSMC6, DCPH1, TSPAN13, NOTCH3, ARL3, AP3B1, TSPAN17,
PIBF1, HIPK2, LDB3, ZWINT, CHODL, SLC25A36, AZIN1, TDRP, LMOD2, NID1, FBL, CALM1, KANK3, RXRA, DBNDD2, CETN3, KPNA4, RPS6KA3, HSPA1L, RARRES2, ACYP1, BDH1, DAB2, OGA, TECPR1,
CSHL1, MCAM, IGFBP5, SMS, SMYD1, HLA-DQA1, EEF2K, WIF1, CALCRL, RBFOX2, RNF146, GSTM5, PIK3R1, KLF3, TRIB2, AFTPH, PPARGC1B, ELOVL5, POPDC3, ZNF106, PDXP, SMOX, DLGAP4, EBPL, MRPS34,
IL6R, ORC3, NUDT4, MACIR, PHYKPL, ST8SIA5, TINAGL1, HACD3, ATP6V1B2, PPP4R2, TJAP1, TRIP4, IGBP1, ADGRL4, H3C14, HNRNPA1L2, CHST1, ADAMTSL5, LTA4H, CHPT1, XRCC5, PCNX1, CACFD1, DIAPH1, SLC25A42,
TZMP1, GPD2, IL15, H2AC18, CD74, IFI27, MYH3, OPN1MW3, ANXA3, SIX2, ELMOD3, IFI27L2, HIF3A, TST, SIKE1, HFE, HLA-DQA2, CREBRF, EOGT, CDKN2C, SLC15A4, ATP2A2, CAPZB, MYH11, SMC6,
LIPE, SLC2A3, PLAAT3, GSTM1, RASA1, ADHFE1, GSTM4, PABIR1, PDS5A, FRZB, TLE4, ABCB1, UCHL1, RMDN1, GREM2, PJA1, MTFR1, SLCO5A1, EIF4E, CPD, AK4P3, TRIM7, ST6GALNAC4, SYNRG, ANXA4,
AQP7B, SLC60A2, SERINC3, GNG2, ACTN4, PTPRD, ANKRD44, EIF4EBP2, CTSC, ULK1, PCM1, H4C6, ENPP5, ERBB3, ABHD17C, LACTB2, SREBF1, CAV3, H4C16, SLC28A2, AQP4, LASP1, GGPS1, TMPO, KIF22,
GPR146, GABBR1, CCL27, ZNRF2, SHMT1, LRRC20, MBP, SGIP1, ITGB5, FBP2, NARF, NCOA4, SLC25A51, HLF, PPAT, SLN, SAP30, HOMER1, LIN7C, RAB40B, PRKAG2, ME1, MIOS, PDE4A, HSPA4,
PSMD5, MRPS12, PRPF40A, ITFG1, CPEB1, RETREG1, PLA2G6, HCFC1R1, NUDT6, ARHGAP5, EPB41L2, GOLGA4, LMO7, PKP4, LBR, NAPB, ASRGL1, MAP3K7, RBP7, OGFRL1, ITSN1, SLC35D1, RBPMS, ZNF274, MTDH,
IRF5, TMEM109, SASH1, GGA2, S100A4, USP34, ROCK2, SERPINB6, SLC43A3, ZFAND3, LMO4, DOCK9, PFKFB3, CDH4, CEP350, PCYOX1, OGN, TTLL1, EHD2, PCMTD1, DDIT3, ARFGAP2, IGHA2, UBE2J1, PC,
EIF2S2, H2AZ1, FKBP11, IFT122, ETS1, PHF20L1, WDR13, CHAC1, STRN4, ADAMTS1, TMCC3, AEBP2, DNAJB2, TIAM2, MRPS35, MIB1, ACOT9, SSX2IP, GLCE, GPATCH4, MAPK9, PPP1R1A, CDKL2, PIGO, CAT,
VMA21, STEEP1, DTNA, SPG11, PECAM1, SMOC2, PTPN2, SEMA7A, IGHM, ECHDC1, DIS3, DGKZ, WSB2, H4C14, CXCL14, ARMH4, AQP7, SLC16A3, HSPB7, MYO1C, PLEKHA2, LGALS3, TUBB6, HNRNPA2B1, FAHD1,
ICE1, KLHDC3, TMEM158, ZNF467, TMEM250, PTHLH, ST7L, IDE, CNOT7, HBA2, TMEM71, NDRG1, PDE6D, RPS6KB1, SF3B2, PTGER3, PLA2G7, HSD17B11, FOS, MEF2A, PHKA1, KITLG, H6PD, YAP1, TSPAN12,
DNAJA4, OAS1, EBF3, GRINA, DNAJC14, TMEM38B, PTPMT1, GRB14, PPIC, CDKN1B, CALM2, ASPH, BPNT2, CCPG1, CHP1, ANGPTL4, TNFRSF12A, PCBP4, NMT2, GBP7, TIMM17A, RNF114, CYP2E1, METTL21A, STMP1,
TRAF3, TMEM267, SCARB1, MTAP, IQCJ-SCHIP1, IVNS1ABP, FAABTP, GOLGA3, CNTNAP2, GPR137B, PLPP3, EPN2, C2CD2, MED22, DNAJC18, H4C1, RASSF3, KERA, REV3L, ITGA5, IRGM, HTRA1, SPTSSA, NPLOC4, COL22A1,
KIF1C, MINPP1, MOB1B, GSTM2, ACSS1, ANKRD10, EMC10, DPH5, EDEM1, H3C13, SUB1, CMBL, GHR, TIMP4, CITED1, RND3, GART, STARD10, STRBP, PPP3R1, USP9Y, KANSL1, PPP3CC, TLR4, CDC50A,
ANAPC1, TCIM, FHOD3, PRKCD, SMAD2, CKAP4, ITM2C, FUNDC2, VPS37C, MYBPH, MMAB, TAGLN, TIRAP, ERGIC2, MYLK, IGFBP4, GBP1, IRX3, SLC41A3, CYB5A, ANGPTL2, PEX11A, GUCY1B1, KCNB1, CBR1,
CCNQ, ATXN2, AP1S2, TLN1, EVC, CALD1, SERPINB1, SLC38A3, MATR3, FAM89B, PLEKHB1, KRABD3, EID1, AURKA, PRXL2A, UCP2, MEG3, ZAP70, ADIPOQ, AMY1C, CLTA, VASP, HNRNPA1L3, TCEAL3, FLYWCH1,
CISH, TMEM123, DYNLL1, MAPKAP1, NLK, LATS2, CAMK2B, CIDEC, SPCS2, SRPK3, ACTC1, TARDBP, ST3GAL2, CBX3, PDE7A, ARAP3, RFLNB, LANCL2, GDAP1, TOMM70, COL4A5, ART5, JPT1, PDRG1, SON,
TMBIM1, NR2F6, MAP2K3, OSTC, APOE, ITSN2, MKNK2, S1PR1, SMTNL1, LDHB, OPN1MW2, MYLIP, JAK1, SRA1, ACP5, ITPR1, MVB12B, B2M, INPP4A, HSPA2, GPR155, H4C2, OSTF1, VEGFD, TBL1X,
TGFB3, CBFB, ARL6IP5, PRKCQ, TRADD, TNFAIP2, PEG3, SESN1, SEC63, DDX39A, ALDH9A1, AMD1, GPT2, GALNT7, CCN2, NTRK2, CP, DNAJC27, LZTFL1, ARSA, RPL36A, RAD21, MYL4, BTBD3, AMY2B,
ATF7IP, H3-3A, LIFR, SERF1B, REEP5, NCAM1, SLC24A3, STAU2, MYH1, MRPS5, NXN, TCF15, PALM2AKAP2, SHANK3, TIMM10, IGBP1C, SERPINF1, GNAI1, H2AC19, NCOA1, GDPD5, SLIT3, JADE1, COASY, NABP1,
WNT4, NES, PPM1B, PPP1R14B, PALMD, LYRM2, UBE2I, CHRNA1, GPRC5C, TMED10, UBE4A, TPSB2, LMBRD1, STX4, H2AC20, SLC2A14, MAPKAPK5, DKK3, THUMPD3, TEC, ZNF436, ITPRID2, CALU, GMFB, PANX1,
JUN, TASP1, LRP4, DCUN1D5, PTK2, PNP, AGTPBP1, FAM131A, NR3C1, DUSP1, GBP3, MED12, B3GNT2, USO1, NR1H2, CEBPA, PACS2, F2R, COPS2, SCRN3, GYS1, SYNC, KCNJ8, SPTAN1, AOPEP,
MTX2, RBL2, PLIN5, AMY1A, PDXDC2P, ATP1B4, ARPP21, LIMS1, TPPP3, CLU, SERF1A, ACAD11, INTS6, ZFHX4, WWTR1, PKDCC, PLEKHA1, PRELP, EBF1, COL7A1, POLB, CASP12, HACD1, APP, COX19,
NAB2, CACNG1, P4HA2, KLF9, CHURC1-FNTB, PLP1, GRB10, TCEAL8, FAM3C, IDH3A, NUDT16, NECTIN3, RPL36AL, ENY2, NR2F2, HS6ST2, CFLAR, PTX3, OPN1MW, GPD1, GSTZ1, ARHGAP24, OPN1LW, HOXC8, ORMDL3,
CRYM, LNX2, PDE8A, SLC25A30, GPCPD1, KCNQ5, PLIN4, DRAM1, SMC4, PDE4B, GPATCH8, AHR, NSMF, DDIT4L, ABCG2, GPX3, ZNFX1, PGS1, TIMP3, PCMT1, MMUT, VAMP7, MINDY1, HOXA10, AMOT,
SCHIP1, MACF1, GIMAP6, PAK1, SPAG7, WRAP73, VLDLR, SBK1, DENND4C, EIF4E3, LEPROTL1, NOCT, PREPL, MAGIX, SEPTIN11, TAFA5, EBF2, MEF2C, CTNNBL1, DUSP26, CALM3, CRHR2, RXRG, GNG12, H4C11,
UBE2D3, GSR, KCTD12, ROM1, ABCB4, HOXC6, NDRG3, CHAD, AMOTL2, SRGN, LAMA4, ZYG11B, CDKN1A, SLC37A4, MPZ, HAUS2, G3BP1, MORC4, GPC4, USP14, UBL4A, TBC1D1, PCBP2, CD274, PDXDC1,
LTBP3, THBD, CCNE2, ATP8A2, TMEM143, NEU2, TMEM135, ZNF654, NAV2, F3, TMEM50B, MARCKS, ATP6V0A1, LANCL1, PRKCE, BNIP3L, SLC38A4, ELOC, ORMDL1, CIB2, PARP6, PRKG1, CCDC50, CPSF1, ROBO4,
PLAGL1, HSD17B4, CLEC14A, DDHD2, PLTP, BACE1, ARL4A, RNF11, CHM, LIMS2, GBP2, PLEKHB2, POLR3E, ADI1, ACVR2A, CXCL12, GRAMD2B, CASKIN2, KCNAB1, APLP2, HNRNPA1, SRSF6, TMOD3, SCARA5, CLDN5,
ALAD, LAPTM4B, TMEM234, CA14, GH2, USP45, TMEM100, LGALS9B, HNRNPDL, ATG101, ACTN1, PARP16, ZBTB7A, KCNA7, H3-5, INO80, APCDD1, KMT5A, SCPEP1, TNFRSF19, CENPV, ALOX5AP, MGLL, ARHGEF12, N4BP2L1,
PCSK6, ERGIC1, SNAP47, ATP8A1, SMAD3, H4C9, TCF25, NIP7, BRAP, ERCC6L2, GNA12, PSMD4, XDH, RHPN2P1, NIBAN1, TEK, TPP1, GID4, GLG1, GSPT1, PMEPA1, TRIM35, SLC35F5, CSF1, ISOC1,
GADD45B, BTG1, HAGH, SNRPD3, CCNL2, MED9, H3C15, LGALS9C, NPR2, TMEM62, POLK, GPRC5B, KIAA1217, POPDC1, ATP13A3, SERBP1, STXBP4, COG6, CELF1, CHRNB1, ZNF280D, SH3KBP1, ZDHHC4, GNPNAT1, IGF1,
RGS5, PDGFB, CDIPT, BMP1, SYNCRIP, CAB39L, ABCA1, ELK3, CST6, TRDN, KLF5, BGN, GH1, UBR3, DLAT, OTUB2, SH3D19, ADCY9, MMP2, MPP1, NUS1, LIN9, NRBF2, RNF123, SLC1A5,
RPEL1, ACTR1B, QSOX1, MVP, PSMF1, SH3BGRL, CCNK, PRKCZ, VPS35L, GBP4, ADM, RALA, RHOBTB2, CFD, FBLN1, ARPP19, NFE2L1, NAP1L1, IL1R1, SLC25A52, CEP89, TLE1, ODF2, TM4SF1, CTSB,
PDLIM7, GRB2, HSD17B12, RAMP1, AHNAK, H4C15, CYB5R3, HSD3B7, UCKL1, SNCG, PODXL, DNAJC3, TIAM1, CHST15, MR1, EIF4E2, ENG, NFATC2, NPR3, COPRS, ANKRD33B, USP9X, H4C8, FBXW5, TRIM47,
MGST1, FOXO3, SNX6, TESK1, SEC31A, AKAP12, SNHG8, BRIX1, TMEM128, ASB12, TNFRSF21, FIP1L1, TMEM209, MANF, ENOX2, FADS1, MKLN1, RSRC1, SLC35A5, UBE3A, TXNIP, SPARC, ENO1, PROCR, AMY2A,
KCMF1, AQP7P3, SORT1, FAM43A, CROT, MEG8, TTF1, CAST, YWHAQ, TSPAN14, TTC7B, TBL1Y, ZNF394, MUSTN1, ANKRD28, RAB40A, MECR, ORC4, RNF115, TNS2, AEBP1, SAT1, AK4, ATP1B2, ASH2L,
DDX5, SPEG, IFI27L1, H4C4, TMT1A, RPE, EVI2A, FLNC, DTYMK, LRP6, CAMK1D, FABP4, AIG1, CD36, RAB11FIP5, ZFHX3, TOP1, TMED5, MNAT1, PPP1R7, CEP19, TAPBP, ITGB6, WFDC1, KCNC4,
LRRN1, HBA1, CAMK2A, NACC2, MID1IP1, IL18, MAP4, MTARC2, NKAIN1, SDC2, C3, PRKCI, TMEM183BP, NRP1, SCP2, SAV1, UBR1, CAV2, KCNK2, AK3, METRN, FLT1, HSPB8, RAB40AL, TPSAB1,
TRIP12, DUSP7, PSD3, GGTA1, MBD1, SEMA3C, KIF2A, YY1, CSTF2, SLC15A5, VPS37A, BLMH, CAVIN2, MCCC1, PI16, PLEKHO1, RUSC1, ALG3, MYL9, SGCG, PDLIM5, ATXN7L1, ANXA11, ENAH, LGALS9,
RIPOR2, VTN, NOL3, MACROD2, CDC42, WIPI1, FBLN5, PIGQ, HR, FUNDC1, CCDC85A, CYFIP1, ZXDC, WTAP, XBP1, FNTB, MLXIPL, SERPINE1, NOLC1, RAMP2, SNX10, CADM1, ALDH1A1, MTSS1, PRKACB,
CCNDBP1, LMNA, TOMM20, CLCN1, UBFD1, PIGX, SLC47A1, PTOV1, SELENOS, ACTR10, AAK1, H4C12, MLLT11, UTP6, DCUN1D1, YIPF7, DNAJC7, PRRC1, PLP2, CSH2, CD276, CCN3, HEXD, NOP16, RRP12,
DEDD, H4C5, MYO5A, ST3GAL5, CRIM1, BEX2, CDH5, CD82, CAD, NAA15, DICER1, AKIRIN1, QSER1, SOCS5, LTBP1, IER3, CPNE2, GNPTAB, CRIP3, SLC25A17, CDKAL1, CAMK2D, TF, SLC47A2, VAMP1,
HBP1, EPB41, NPHP3, RETSAT, TIA1, ODC1, THBS4, MMD, EXOC6, MED20, HMG20A, ABCC5, LOX, DAPK2, SEL1L, TMCC2, APOD, SYNE1, TCEAL5, RAB21, KCNC1, BEX1, CSH1, PHTF2, PTP4A1,
NFIC, ITGAV, SF1, SH3BGRL3, POMP, SMC5, CEPT1, FLNB, NPL, SOX17, IQSEC1, LPIN1, DMPK, FBXL14, RHOJ, LRG1, ACOX1, H4C13, MAU2, SOD2, PARP3, RRAS, ITGB1, RETN, LRRC3B,
RHPN2, SERP1, NIN, CELF2, RRAD, RASGRP2, TMEM37, STEAP4, UHMK1, TMEM183A, UVRAG, TGOLN2, COL14A1, CCDC136, NR2F1, CFAP36, GCA, CREBBP, ATP9A, PDCD6IP, PACSIN3, MAP1B, POLR1D, SSPN, CALML4,
RAN, NSA2, ATMIN, IGHA1, FGL2, LPL, PKIG, RHBDD1, SPA17, ANK3, CMTM6, CLK3, ATP6V1A, STYX, UCP3, PLCB4, ICAM2, CCND2
